Gene set: Tucatinib_NCI-H2030
Species: Homo sapiens
Database: Harmonizome dataset Tahoe Therapeutics Tahoe 100M Perturbation Atlas
Description: Tucatinib perturbation in NCI-H2030 cell line (Tahoe Therapeutics)
Set type: drug perturbation
Association: gene-drug perturbation associations by differential expression of gene following drug perturbation
Measurement: gene expression by RNA-seq

Increased expression (100):
MT2A TMSB10 FTH1 FMNL2 PITPNC1 IGFBP3 SOD2 SMOC1 ARIH1 DOCK4 FLNB HLA-B LOC112694756 RPL4 ARHGAP26 HLA-A SAMD4A ERO1A THSD4 COPA MT1X NFAT5 PYGL RPL31 UBASH3B
RPL13A FNDC3B TPT1 MACF1 HIVEP2 GBE1 RPL37A RPL35A HERC4 ZSWIM6 KCNMA1 PTPRJ DOCK5 RAB7A PHLDB2 ABTB2 SDC4 AGO2 BHLHE40 SHANK2 AGAP1 EPAS1 SLC39A14 DYNC1H1 SPOCK1
WAC FAM107B NDRG1 RABGEF1 MYO1E APP PIK3R3 TRIO CYTH1 SLC2A1 PFKFB3 SNX14 IFRD1 NHS SLC4A7 SPRED2 NPAS2 INTS6 CTBP2 KIF13A AHNAK RSF1 KDM4C SMURF2 CUL3
TIMP2 PMEPA1 ACTN1 MT1F CDK13 ZEB1 HMOX1 GRB10 BCAR3 UGCG AKAP13 ANKRD11 ANGPTL4 BIRC6 CSNK1E RICTOR PSEN1 STRN3 EEF1D CALM1 CSNK1A1 ELL2 HLA-E DENND5A RAP1GAP2

Decreased expression (100):
GRAMD1B, GAPDH, TXNRD1, PM20D1, TFPI2, HSP90AA1, FGB, HSP90B1, NPM1, HSPA5, RTN4, TPM3, ITGB1, PTMA, PABPC1, TOP2A, RPS2, CALM2, SEMA3C, AP2B1, ERRFI1, FTL, HSP90AB1, IGF2, PDE4D,
WDR43, TM4SF1, NAMPT, NQO1, ACTG1, KIF5B, LANCL1, KTN1, PTP4A1, MKI67, YBX3, NUCKS1, PDIA3, HNRNPA2B1, WWOX, CENPF, EIF1, PDIA6, PRKDC, NCEH1, EEF1A1, RPL7, CANX, MIS18BP1, ETS1,
BCLAF1, CCT5, YWHAZ, PFDN2, RPL19, TMEM123, NR4A2, ACTR2, CCT3, RAD21, CLTC, TPX2, YBX1, SRGN, MAP1LC3B, RFWD3, HNRNPU, SLC2A3, RPS6, S100A6, DENND4A, BIRC3, RBM39, ENO1, HSPD1,
FXR1, SLC38A1, TRA2B, DGKD, EIF3H, RHEB, GOLT1B, VMP1, NUSAP1, CAMTA1, PAWR, ASPH, ARL5B, YWHAE, MBNL1, PPP3CA, PSMA3, USP3, ANLN, RAB10, XPO1, SPTBN1, LRPPRC, MATR3, DLGAP5
